Set: Myotonic Dystrophy 2 Vs Non-Myotonic Dystrophy Markers In Human Skeletal Muscle GSE48828
Species: Homo sapiens
Database: Enrichr library HDSigDB Human 2021
Study: GSE48828
Set type: gene signatures collected for Huntington's disease research
Resource: https://www.hdinhd.org/

Genes (486):
CKB, ELOVL5, MAP3K5, DPY30, ZYG11B, VCAN, RIMKLB, SLC38A6, SBDS, DAB2, OSBPL6, MYOZ3, CAB39, SPTBN1, SEMA6D, ATL3, EPS8, TECRL, TAGLN, PPM1J, ALDH1A3, KIF1B, GSDME, SOS2, PICALM,
LUM, ACTA2, KCTD10, TRIB1, TUBB, PEBP4, POSTN, TCP11L2, SH3PXD2A, MYO1B, UCP2, SLC43A3, GPD1L, SLC2A12, AKR1C1, MS4A6A, ABCA8, TWSG1, PERP, CNN3, ADH1A, CALD1, SATB1, LHFPL6, PBLD,
OR4M2, CYP4A22, ETS1, NR4A2, TET1, SPTSSA, SLC44A5, NSUN5P2, STEAP4, ESYT1, RASGRP3, CSGALNACT1, EGF, PGRMC1, CD9, PREPL, ATP1A1, OXNAD1, SF3A3, PRCP, JPH1, HCN1, ANXA2P2, CARHSP1, NPC2,
WBP1L, MYH9, GSR, PRKX, PLOD2, SYNJ2BP, PRUNE2, UCHL1, GPX3, TUBA1C, PPCS, LIPA, PIK3R3, ITGB1BP1, RNF130, PLVAP, CMKLR1, LRP1, GUCY1B2, SLC35D2, NQO1, FITM1, HSPB2, NEK10, EI24,
SIM2, GAMT, PLK2, CYSLTR1, NRG4, MSTN, NEDD1, PCDHB11, COL4A5, OR4M1, SNAI2, CD53, AMY2A, HGSNAT, OSBPL3, PRSS23, SIM1, DNAJB5, PAX3, MYH11, PRRG1, USP38, COL4A4, PHKG1, FMOD,
PLEKHH2, TACC1, SPART, TYRP1, DVL1, AOX1, PCDHB14, ACOT2, ALDH1A1, FAM220BP, SLC38A1, RAB31, ALPK2, MSS51, CD163, NCAM1, MRPL40, KATNAL1, RCBTB1, CXCL12, ECM2, ME2, CIPC, FSD1L, PRSS1,
B2M, FGL2, FOXP2, SPX, TSPAN13, TYW3, ENO1, COL4A3, ROPN1, SGCA, CYP4A11, AGBL1, BHLHE41, PYROXD1, HNRNPAB, AMPD1, SWAP70, TRIM38, RIPOR2, PRSS3, HPRT1, HNRNPM, ARHGDIB, ROCK2, PCDHB12,
SOAT1, MLF1, MT-ND6, BARD1, NEO1, KDR, CRIM1, SIK2, AOAH, RGS2, PPARG, CACNA2D1, BOC, ADSS2, GPC6, PSMD14, SFRP1, FLNA, LGALSL, CENPO, MAP2K1, CD109, IKZF2, ACAA2, HSPA2,
CD44, PRSS2, CHRDL1, MPP7, CPXM2, DDX5, RASL10B, TBC1D16, H1-2, DVL1P1, ADH1C, BIRC3, AHNAK2, COLQ, CCN2, LGR5, JPT1, GAS2, SRGN, PRKCQ, RESF1, THY1, ERH, GALNTL6, NMI,
PTP4A3, ERRFI1, SPIRE1, CHN1, SH3BGRL, HFM1, DYNLL1, ABHD2, ESR1, OSMR, AOC3, PRKY, ANTXR1, NIPAL2, CP, TNNT2, CERKL, TMEM135, ARRDC2, AGMAT, TMEM45A, ANXA1, HTATIP2, ISCU, CALM2,
NOP10, DYNLT3, ENO2, NEDD4, PPP1R3A, PLPP1, PHTF2, TIAM2, EIF3L, MS4A4A, MRPL23, ABCB4, OR6F1, TRIM63, CLCN3, LRRN1, ENTPD1, MAPKAPK3, ASB18, PDCD4, NR4A3, NIPSNAP3A, FTH1, THBS4, TMEM108,
NRN1, MEOX1, FAM174A, PARVA, EIF4A2, MCAM, PIP4P2, SLC2A14, KLHL5, ANXA2, EYA1, LARP6, BNC2, PLSCR4, OR4M2B, MAN1A1, ASPN, RBMS2, ADH1B, BOLL, SPARC, TNKS2, TMEM98, ANTXR2, THBS1,
AQP4, ANXA5, PPP2R1B, ITGA6, LYZ, SAT1, FIBIN, LMOD3, OR52N2, EFEMP1, ABCA1, TGFBI, PRKAG2, NSUN5, NKAIN1, LAIR1, OR1M1, NES, MYOF, SLC2A3, PTPN13, CNN2, GCA, NREP, DLK1,
GRB10, RAB10, PLIN3, KITLG, CD47, IGF2, SIX1, SNX33, GUCY1B1, TMEM87A, AMY2B, NNMT, EBF2, SOD1, PYGL, OR52H1, LAIR2, RBPMS, AAK1, SPAG17, PLTP, FABP4, FHOD1, ADGRL4, COPZ2,
HSD17B11, AKR1C4, MSANTD3, PSMA3, SCN2B, CXADR, SEMA3C, ROPN1B, MYO1D, TMEM161B, TXLNB, UNC13B, ANAPC10, PWWP3B, VIM, RSPO3, ADI1, CYB5A, BHMT2, ACSF2, CD209, PMP22, GPR137B, ZBTB44, CTSS,
MNDA, PPOX, TAGLN2, RHOBTB1, ITGA5, SCN7A, PKP2, PENK, GPC3, CDH2, TSPAN6, CHGB, NIPSNAP3B, RXRG, TGFBR2, PLAT, PTS, NDRG1, DNAH11, DNAJB6, CCDC62, C1S, CD38, SRSF9, TRAM1,
AMY1A, GRK3, PRELP, SPG21, EPB41L3, TENT5C, MAP1A, ART3, BTG1, GNG11, DYNC1I1, BACH2, SOX6, MCTP1, AMY1B, MLLT11, YWHAH, PRXL2A, GSTM3, CBL, IGFBP4, LPAR6, ACTG1, MAPRE1, MAP1B,
H1-6, CDH11, TNC, CD81, ATP6AP2, MACF1, CBX5, AKR1C2, GAB1, TIPE3, PFKFB1, AKR1C3, PYHIN1, ALDH18A1, PTGFR, DOCK11, PEX5L, MSN, DCN, KCNQ5, PALM2AKAP2, PPP1R36, MS4A6E, ASB8, MPC1,
ACOT1, PSMB6, GPD2, CCDC3, ADAM21, JAG1, KPNA3, FAM220A, CEP85L, EMP1, SON, PITPNB, ATP1B3, CLIC4, GADL1, HNRNPH1, SOD2, TBC1D2B, PECAM1, ZFP36L1, PPP1R1C, NIPAL1, AMY1C, SDCBP, MBOAT2,
CXXC4, PLS3, PDP1, TUBA1A, STYX, EPHX1, IGFBP7, MS4A4E, PRSS3P2, CCND2, TIMP2
